Organism: Mus musculus
Source: Enrichr library Gene Perturbations from GEO
Set type: genes differentially expressed after knockdown, knockout, mutation or overexpression of the named gene
Resource: http://www.ncbi.nlm.nih.gov/geo/

Up-regulated or higher (204):
Rpl35a, Sparc, Ccdc50, Rps19, Mest, Ube2j2, Hbb-b1, Fthl17a, Xlr4c, Mir703, Rps24, Rplp1, Rps10, Tmem127, Ckap4, Vegfa, Fn1, Mif, Rpl9, Rps3, 2810025M15Rik, Rpl23a, Slc68a1, Fbxl18, Hspa1b,
Rpl36al, Rpl36a, Ints6l, Eif4b, Mir151, Mir181c, Ccr7, Snord33, Atp6-ps, Rpl36, Clk4, Ncln, Rps18, Fabp5, Rpl32l, Rps16-ps2, Hsp90ab1, Afp, Abcc9, Cox7a2l, Plod2, Rn18s, Fabp4, Gpi1, Mir682, Rpl34-ps1,
Snord49b, Gm10481, Rmrp, Cct5, Ubqln2, Meg3, Tmsb10, Malat1, Hspa9, Gm10653, Rnf39, AI504432, Clint1, Tcf20, Msmo1, Nppc, Bex4, Rpl21, Ero1a, Eif2s3y, Tceal9, Rps2, Rps6, Fis1, AF357355,
Cav1, Hmga2, Ktn1, Eef1e1, Egln1, Dnajb9, Scarna17, Higd1a, Igfbp3, Eno1b, Hbb-bt, Or2ak4, Rpl19, Gstm1, Rps12, Akt1s1, Rpl38, Snora52, Cripto, Mthfd2, Fam162a, Bex2, Bnip3, Krtcap2, Ftl1,
Rpl39, Ldha, Rian, Snord82, Omd, Tpt1, Hamp, Krtap10-22, Zbtb10, Egln3, Pln, Mir692-1, Rn28s1, Rpl24, Ubb-ps, Gm12070, Rpl37, Cox17, Rpl26, Ddx3y, Mir207, Rps21, Aldoa, Rps20, Cited4,
Snord32a, Gm7247, Snord14e, Calr, Rps27rt, Rpl28, Rpl7, Selenbp1, Rspo3, Snap23, Snhg5, Klk1b11, AY036118, Hba-x, Bex3, Rpl35, Eef1a1, Vldlr, mt-Co2, Fkbp5, Rpl27a, 2300009A05Rik, Pnet-ps, Hnrnpdl, Snord104,
Trim44, Gm5523, Nampt, H19, Rps4x, Cd63, Rps3a1, Plk2, Gja1, Peg10, Mt2, Cdh11, Hsp90b1, Pkm, Rbm8a, Ccnl1, Or5d44, Gapdh, Mir431, Rny1, Mt1, Rps8, Rps28, Robo2, Fgf16,
Hbb-y, Ado, Hmox1, C1ql4, 1700028J19Rik, Gm12191, Gm5177, Rbm17, Cbx2, Rpl4, Pgk1, Hoxa4, Rps14, Igfbp1, Myc, Apoe, Sh3bp4, Rpl11, Hhex, Rpl17, Klhl24, Cxcl10, Itpkc, Eif4a2, Zfp318,
Unk, Ctsl, Clk1

Down-regulated or lower (396):
Pzp2, Msl2, Angptl3, Krt20, Polr1f, Crbn, Lpl, Hddc2, Ormdl1, Sra1, Rnft1, Arf4, Snapc5, Zmat2, Pclaf, Mcm2, Rmi1, Trim37, AA987161, Nln, Spp2, Dhfr, Hbb-bh1, Hadhb, Sowaha,
Snrpd3, Pts, Praf2, Pyroxd1, Psmc3ip, Bet1, Dscc1, STRA13, Pik3r1, Fmo5, Actr6, Rnf13, Rtp3, Gpr150, Tifa, Rbmx2, Aamdc, Sh3yl1, Ctsh, Ube2g1, Polh, Ccdc90b, Snx7, Lsm2, Ddx20,
Smarcad1, Acat1, Sgpp1, Crp, Qng1, Xpo7, Gins4, Pip4k2a, Emd, Mcts2, Mgst1, Mrpl50, Mrpl55, Or3a1b, Ptpn11, Cenpp, Uba5, Tstd2, Trim10, Tmod3, Pold3, Ccdc25, Psmd10, Nup205, Mocs2,
Gapvd1, Trappc2, Cops6, Rabif, Mrps18a, Mgst3, Rmnd5a, Camsap2, Cenpq, Slc43a1, Gen1, Apip, Ube2e3, Plbd1, Cideb, Lztfl1, Lgals9, Ska3, Casp1, Plagl2, Mycbp, Cd59a, Ppp1ca, Vapb, Pigq,
Pdcd6, Mrpl1, Ca3, Atp1b3, Ctps2, Mospd1, Rnf168, 4930453N24Rik, Sap18, Ppp4r2, Mastl, Cd55, Xrcc4, Lrrcc1, Cdkn2c, Acaa2, Spdl1, Impdh2, Ddhd1, Ccdc181, Arl6ip6, Cyp2c69, Serpina1c, Ppih, Spa17,
Ahsg, Mrpl40, Ccl9, Helb, Cmbl, Mis18bp1, Gtf2b, Polr2j, Xist, Gm20939, Fuca2, E2f6, Mmut, Cyp2c23, Palmd, Mrps22, Ublcp1, Fabp1, Commd4, Nxpe2, Dr1, Serpinb6b, Riok2, Lancl2, Brox,
Hacd2, Mpp1, Gm3604, Itfg1, Akr1e1, Ube3c, Trappc1, Phyh, Ndufb4, Pnp2, Slc14a1, Txndc9, Ddx52, Acot9, Arhgap21, Nfkbil1, Tmem131l, Chek1, Gps2, Dynlt2a3, Cd53, Cmc1, Ercc6l, Kdm6a, Cinp,
Zfp87, Xrcc5, Senp8, Rfc4, Gstm5, Samd9l, Tceal5, Rnf122, Depdc7, Ptcd2, Surf4, Hsdl2, Lipa, Cip2a, Cldn13, Zfp386, Knstrn, Setx, Icam4, Lpcat1, Hcfc1, Fcer1g, Snf8, Txnip, Pdpk1,
Mims1, Syt14, Sec23a, BC021614, Timm21, Trim56, Serpina1a, Capn7, Exoc2, Cfap36, Fundc1, Plrg1, Ubxn2b, Ppa2, Prim1, Arpc5, Rnasel, Cdc42ep3, Galnt1, Tstd3, Hus1, Orc1, Mal2, Tmem47, Med6,
Ppp2r5a, Cdca3, Mrps33, Ccne2, Zfp934, Anxa1, Gfm1, Mns1, Apoh, Bhmt, Lyz2, Swt1, Spink1, Aadac, Tyrobp, Insig2, Atl3, Rnaseh2b, Tlcd1, Rpa3, Traf4, Sanbr, Pms1, Tst, Fh1,
C8b, Dram2, Plac8, Serpina1d, Zfp788, Tank, Otc, Vamp7, Ly96, Hmgxb4, Aldob, Hmga1, Sirt1, Marf1, Zcchc3, Ugt2b34, Ifi203, Mpc1, Aim2, Metap1, Bola1, Zfp1008, Mad2l1, Dph6, Fech,
Kcnj14, Pla2g12b, Kynu, Stom, H1f1, Ddias, Carnmt1, Arhgdib, Slc6a9, Ces2g, Prpsap2, Trappc13, Cyp3a11, Hsbp1, Ifih1, Yars2, Spic, H2bc3, Fyb1, Isca2, Atg4a, H2ac4, Zbtb41, Apoa1, Hc,
4930503L19Rik, Tmtc3, Mlh1, Ak2, Trak2, Elovl2, Smad2, Mia2, Cops4, Gpr65, Net1, Bkgd, Trmt13, Ccnh, Depdc1a, Snx1, Ifi30, Pctp, Ckap2l, Cenpk, Hmgcs2, Kbtbd6, Osgepl1, Slfn8, Fabp2,
Dsn1, 2410004B18Rik, Idh3g, Bbox1, Hsd17b2, Cyb5r4, Tpst1, Mrap, Prim2, Golph3l, Prmt3, Dgat2, Pkp2, Maob, Bbs7, F13b, Skic8, AI987944, Ociad2, Dyrk3, Tars3, Rgn, Nedd8, Alg14, Hpgd,
Zfp975, Tex9, Me2, Dclre1b, Ypel4, Tmx2, Chml, Akap7, Haspin, Man2a1, Eif2ak1, Vamp5, Timd2, Sf3b6, Hpd, Nup43, Gtpbp10, Polr2b, Mmgt1, Orc2, Ide, F10, Acer3, Epb42, Akirin1,
Mapkap1, Tbcb, Cd302, Vtn, Tfg, Apof, Lacc1, Tubg1, Ints12, Mtif2, Tnfrsf22, Gc, Bche, Tcp11l2, Cenpl, Trappc3, Mier3, Sh2d4a, Xtbd1, Exoc3, Taf9b

Gene set: Tmod3 KO mouse GSE51960 sample 66
Study: GSE51960
